Organism: Homo sapiens
Source: Harmonizome dataset CM4AI KOLF21J CRISPRi Gene Perturbation Atlas
Set type: gene perturbation
Association: gene-gene perturbation associations by differential expression of gene A following perturbation of gene B
Measurement: gene expression by RNA-seq

Increased expression (211):
ITGBL1, P2RY6, DNAI2, SUN3, PCDHB11, CRYBA1, CCDC27, SHCBP1L, SPINT3, SMIM41, TTC22, COL19A1, KISS1R, CD1C, IGFL3, CLCF1, SFXN3, SLC26A1, FLI1, NANOS2, ZNF814, PCDHGB3, UNC13C, SIGLECL1, CNTNAP4,
NPPB, NDST4, TMEM176A, ADAD1, TBATA, MYO1G, ZAP70, TMC2, MAS1, ABCA4, SERTM1, ZNF804B, UBE2I, LRRC61, TDRD1, GLRA3, RGPD3, KCNE4, PSCA, LOC124903317, WNT8B, MISP, FAM161B, SCG2, RTL1,
BDKRB1, TMPRSS3, SLC2A5, TAF9B, GBP1, CES4A, SELP, HTD2, SLURP2, CLXN, DNAAF6, ARMH2, MUCL3, CTXND1, LOC124906010, PRRT1B, SPATA25, C15orf62, PCDHGC5, ADAMTS4, CD5, PLEKHG7, TSSK4, TAS2R5, RAB44,
TUBA3D, CLDN2, TEX101, ERVFRD-1, ANXA10, CATSPER3, TLR6, PDE1B, RASAL3, LRRC72, COX8C, LOC124900192, DHH, HHATL, ETNPPL, THTPA, ALDH3A1, UBQLNL, TESPA1, POF1B, NIM1K, CH25H, ORM2, EIF4E1B, CABP7,
MBOAT4, IGSF10, LRRC32, PSG3, CALHM1, HELT, ISLR, P2RX2, C8orf89, VWA3B, PPP1R14D, DRD2, RSPH10B, ZNF596, MAB21L1, TRADD, HK3, FAM177B, TDRD10, C8B, PMP2, TBPL2, TMEM45B, TMPRSS13, CD8A,
C10orf105, SYTL4, NYX, SMPD3, IFITM10, GPRC5D, SHISA3, TEX26, OXER1, POPDC2, GOLGA8Q, PITX2, MLC1, KCNJ15, GLT6D1, POTEF, GPR149, TMIGD3, TYR, ANKRD33, EPX, PDCD1, FADS6, PATE1, MINAR1,
RFFL, TFPI, EEF1AKMT3, ASIC1, TAOK1, ATXN2L, AOPEP, MTHFS, EYA2, M6PR, DKK3, PELI3, NCKAP1, SFRP5, ITFG1, CHIC2, TMEM220, ANKRD13B, MAGI3, PTMS, SLC22A17, RRAGA, ATXN10, TRIB2, GJC1,
RCBTB1, SLC2A3, NUCB2, C12orf60, SIX1, ZNF607, BSND, P2RY13, TMT1B, NAGK, TNFRSF21, DDX42, TRAF4, SLX9, TMEM123, SAR1A, TBL1XR1, RAB11FIP5, GDI2, PTPN7, FLNC, CHRNA9, WNT9B, MYBPC1, OR2B6,
ALS2CL, LHFPL1, RGS22, FGD1, HNRNPDL, RBM45, PAK5, RABEP1, SSC4D, PRXL2C, IRF7

Decreased expression (84):
- GOLGA8R (golgin A8 family member R)
- GRHL3 (grainyhead like transcription factor 3)
- DEUP1 (deuterosome assembly protein 1)
- DOCK8 (dedicator of cytokinesis 8)
- IL4I1 (interleukin 4 induced 1)
- FRMPD2 (FERM and PDZ domain containing 2)
- CFAP52 (cilia and flagella associated protein 52)
- DENND2D (DENN domain containing 2D)
- CYP2J2 (cytochrome P450 family 2 subfamily J member 2)
- C17orf78 (chromosome 17 open reading frame 78)
- MYO1H (myosin IH)
- SLC28A2 (solute carrier family 28 member 2)
- ADTRP (androgen dependent TFPI regulating protein)
- SLC28A1 (solute carrier family 28 member 1)
- CYP27B1 (cytochrome P450 family 27 subfamily B member 1)
- FPR1 (formyl peptide receptor 1)
- ELAVL2 (ELAV like RNA binding protein 2)
- BABAM2 (BRISC and BRCA1 A complex member 2)
- PNLIPRP2 (pancreatic lipase related protein 2 (gene/pseudogene))
- GPR83 (G protein-coupled receptor 83)
- TAS1R1 (taste 1 receptor member 1)
- DDTL (D-dopachrome tautomerase like)
- IL1R1 (interleukin 1 receptor type 1)
- IL1R2 (interleukin 1 receptor type 2)
- CDKN2A (cyclin dependent kinase inhibitor 2A)
- PCDHB13 (protocadherin beta 13)
- ABHD1 (abhydrolase domain containing 1)
- CASQ1 (calsequestrin 1)
- LCN2 (lipocalin 2)
- C20orf144 (chromosome 20 open reading frame 144)
- NDE1 (nudE neurodevelopment protein 1)
- FOXP2 (forkhead box P2)
- SLA (Src like adaptor)
- TTBK1 (tau tubulin kinase 1)
- CCDC3 (coiled-coil domain containing 3)
- CASS4 (Cas scaffold protein family member 4)
- GJC3 (gap junction protein gamma 3)
- GMPPA (GDP-mannose pyrophosphorylase A)
- ZNF785 (zinc finger protein 785)
- PXMP4 (peroxisomal membrane protein 4)
- RBM44 (RNA binding motif protein 44)
- INSL3 (insulin like 3)
- TYMP (thymidine phosphorylase)
- CCDC22 (CCC complex scaffolding subunit CCDC22)
- MVB12B (multivesicular body subunit 12B)
- CD200 (CD200 molecule)
- CARD10 (caspase recruitment domain family member 10)
- ARIH2 (ariadne RBR E3 ubiquitin protein ligase 2)
- RASA4B (RAS p21 protein activator 4B)
- NKD2 (NKD inhibitor of Wnt signaling pathway 2)
- PRMT7 (protein arginine methyltransferase 7)
- SH2B1 (SH2B adaptor protein 1)
- LAMA2 (laminin subunit alpha 2)
- RBSN (rabenosyn, RAB effector)
- TTC23L (tetratricopeptide repeat domain 23 like)
- HNRNPD (heterogeneous nuclear ribonucleoprotein D)
- RYR3 (ryanodine receptor 3)
- CDKN1A (cyclin dependent kinase inhibitor 1A)
- PCNX3 (pecanex 3)
- MRPL43 (mitochondrial ribosomal protein L43)
- KIRREL1 (kirre like nephrin family adhesion molecule 1)
- CD151 (CD151 molecule (Raph blood group))
- NSG2 (neuronal vesicle trafficking associated 2)
- NFKBID (NFKB inhibitor delta)
- ITIH4 (inter-alpha-trypsin inhibitor heavy chain 4)
- RPGRIP1 (RPGR interacting protein 1)
- GYPE (glycophorin E (MNS blood group))
- FCRL5 (Fc receptor like 5)
- FAM184B (family with sequence similarity 184 member B)
- EXOG (exo/endonuclease G)
- TRIM44 (TRIM family member 44)
- PATJ (PATJ crumbs cell polarity complex component)
- SELENON (selenoprotein N)
- CGRRF1 (cell growth regulator with ring finger domain 1)
- JMJD7 (jumonji domain containing 7)
- NDUFS6 (NADH:ubiquinone oxidoreductase subunit S6)
- NAGPA (N-acetylglucosamine-1-phosphodiester alpha-N-acetylglucosaminidase)
- NR2C1 (nuclear receptor subfamily 2 group C member 1)
- OXA1L (OXA1L mitochondrial inner membrane insertase)
- PDXK (pyridoxal kinase)
- AGGF1 (angiogenic factor with G-patch and FHA domains 1)
- RPS11 (ribosomal protein S11)
- TMEM129 (transmembrane protein 129, E3 ubiquitin ligase)
- UBXN1 (UBX domain protein 1)

Gene set: STAR
steroidogenic acute regulatory protein. The protein encoded by this gene plays a key role in the acute regulation of steroid hormone synthesis by enhancing the conversion of cholesterol into pregnenolone. This protein permits the cleavage of cholesterol into pregnenolone by mediating the transport of cholesterol from the outer mitochondrial membrane to the inner mitochondrial membrane. Mutations in this gene are a cause of congenital lipoid adrenal hyperplasia (CLAH), also called lipoid CAH. A pseudogene of this gene is located on chromosome 13. [provided by RefSeq, Jul 2008] (NCBI Entrez Gene Database, 6770)
